GSE141143 1 V 0 IBRUTINIB HUMAN
Homo sapiens, Enrichr library RummaGEO DrugPerturbations 2025

Study: GSE141143
Set type: genes differentially expressed after treatment with a drug or compound
Resource: https://rummageo.com/

Up-regulated or higher (1097):
BTG2 IFT27 PPM1K VPS8 RALGPS2 SMIM14 PCDH9 KCNH8 LHFPL2 IKZF3 PDIA4 HNRNPH1 OFD1 ACY3 SPOPL PMP22 ZNF740 POLR2J3 CYTH4 XCR1 DDX60 EFHC1 CTSS ZNF594 FCRLA
ANKRD10 NBR1 CORO1C GALNS OSR2 FNDC5 PLEKHG1 XAF1 PPM1L GAK STK17B LTBP3 KLHDC4 GPRC5C SERPINB8 EPHA4 CYB561A3 SPI1 CDV3 RNASET2 TCIRG1 TMX3 PARVG VPS13B APOBEC3G
IVNS1ABP ATP2A3 CABLES1 INPP4A MX2 IRAK3 AGBL2 PSD4 RHEX MTM1 ZNF860 RUBCN FUCA1 ITGAE LIG4 NAPSA SLC7A6 PTPN18 STK38 TNFRSF13B DENND4B TRAM2 HEPACAM2 NRBP1 SYNJ2BP
STK36 ZMAT3 CCRL2 CIPC SLC38A1 ISCU DNPEP GEN1 CES4A HSPA5 APBB1IP PARP14 TMEM255A CAMK2N1 MOGAT1 MYD88 BDH2 TMEM8B IDH1 FUT8 CNTNAP3B CTSB EHD1 PEX5 ARL11
TBC1D1 LRP10 SALL2 INPP5K PBXIP1 FN3K GJB2 FLII TRANK1 LRRK1 EZR JMJD1C GPM6A ZNF226 ADA2 CORO1B P2RX5 SPIB FMNL1 SLC23A1 TOR1AIP1 FCGR2C HELB TBC1D17 SEMA5B
MPV17 DNASE1 CEACAM1 NUB1 TUBGCP6 JAKMIP3 HS2ST1 TMEM100 SCART1 DOCK8 ZNF181 MMP11 MS4A4E TMEM132B MT1X ABCA1 PTEN TTC14 ARHGAP17 CLK4 KLF8 RHOBTB2 ZNF224 SERPINF1 CHIT1
CD79A SEL1L3 FCGR2B COG4 TSHR STK39 MYL5 ZNF570 TASL TBX10 DGKQ SP140L TRAPPC14 SFTPA2 PLEKHA2 SERPIND1 ZHX2 GORASP1 S100A13 CD52 TRIM52 ARHGEF2 AHNAK2 SYVN1 BAZ2B
DHTKD1 SMG7 SCAF11 MRTFA WDR97 STAT2 HBP1 PDLIM2 FYCO1 ZNF592 MFHAS1 LPXN RASSF6 FGD4 RNF141 DAZAP2 MPZ PDE4B C11orf21 FN3KRP S100PBP C2orf92 ACTG2 KIAA1217 FCSK
TGIF1 SLC35A5 GNB3 FAM111B CUX2 VASH2 GBP4 SNN NPIPB15 ZNHIT1 SMIM29 MS4A6A AEBP1 FMR1 TEP1 POLM CNTNAP3 PCDHA4 MRPS6 ZNF84 ATP10A CARMIL1 RBMS3 EHD2 GALNT2
BRD2 SIPA1 ST6GAL1 PHOX2B FRMPD3 RUNX1T1 PRR33 CD72 SAMD9L VILL H1-2 SIGLEC10 CRELD1 STOX2 DET1 SEPTIN1 FAM43A ZFAND6 NPHP3 SLC12A9 UBXN8 MEGF11 CD2AP SPG7 PIK3C3
NXPE3 GLUL PLEKHM1 CYSLTR1 RNASEL RCSD1 CFAP44 TNFRSF21 PPP1R21 FOXO3 SATB1 LNX1 TEPSIN CUX1 TAF12 CLEC18A ETS1 PRKCE PRAME USF1 ARSA PRDM2 SLC2A3 PTAFR ENTPD8
CALR COLGALT1 AIM2 RNPC3 PCSK7 ITPR2 CECR2 DMAP1 HMGCL L3HYPDH CLCN7 DTD2 MTA3 SCN2A NES TRAF3 SLC33A1 NECTIN1 FRYL TRAPPC6A HSH2D ESR2 TMPRSS15 OCEL1 HEXIM1
SVOP LIPH GREB1L SH3TC1 WIPF1 C16orf86 MROH1 DTX1 PARP12 CCR7 VPS9D1 SNX15 JCHAIN ZNF655 NXF1 RNF144B PCYOX1L NT5C2 GPX7 SLC1A4 CAPN3 MSMO1 SMIM35 SREBF2 TSC1
ENTPD4 PLCG2 WNK2 ADAMTS13 NLRP4 ADGRG5 PATL2 WSCD2 SLC2A9 SQLE COLEC11 PPIB SP100 ZNF514 TPCN1 CADPS ZNF185 TENT5A PARP8 SP140 GLI4 PARP10 PLA2G15 ITGAM UBE2J1
SGSM3 TEAD2 UNC93B1 RTN2 MX1 ZNF106 TM7SF2 N4BP3 ANKRD44 MBTPS1 HID1 IFI27 C19orf38 PTPRE PRMT7 MZF1 PPM1J BCL10 CARMIL2 SLC6A20 DNAJC4 MAP3K1 OAS2 STARD5 ARHGAP18
THEM4 NEK8 MPEG1 MLC1 GZMB AFF2 SLFN5 IFNAR1 KLK10 PIK3R1 DHX58 CACFD1 PLXNB1 ZNF846 ARHGAP28 TSPAN32 LAMC3 SEC22B OR2B6 RPS6KB1 PFKP ABLIM2 FGD3 TBL1XR1 TP63
NEU3 KCTD19 OGT PCMTD1 OSBPL7 TTC21A MYL4 TGFBR2 HEXD ADCK1 RNFT2 IFIT1 TLR1 ARPP21 GRM4 SIPA1L3 CD200R1 PECAM1 SLC2A11 TRIM22 SLC43A2 LIMK1 IFNLR1 H2BC21 ABCB8
USP40 ATP2B4 SNX17 TAS1R3 SLC35E2B DAAM1 ROGDI DAPK2 GIT2 DECR1 SLC46A3 SLIT3 SLC35A1 SLC35F5 SSUH2 TCL1B NCF1 ZNF671 ALG2 MMD OSBPL3 HLA-B PRG2 TMTC2 ZBTB46
CLSTN3 TRIM41 STAP1 CD38 MOGAT3 CCNL1 TEF ORAI2 TTC7A DDX5 IFI44 TIA1 DCK FCHO1 PARP6 CD82 TOR1AIP2 MAN1B1 TLR7 ANKRD13D ABLIM1 TNFRSF17 CD1D HIP1R DGKD
SH3BP4 BTN3A3 CD84 C1RL CCR9 CAMK2D PNKP PLXND1 TMUB2 IL3RA PAN3 ETV6 IL16 ADRB2 PARP15 SMAD1 IGLL5 SYNRG KLHL33 HLA-DMA RFTN1 ABCA9 PCMTD2 LRCH4 BTLA
BRI3BP ZNF804A MS4A1 LDAF1 CEMIP TRIM5 KAT2B DNHD1 CD47 CASP4 LTB IDUA H4C15 ST14 SDR39U1 CCNB3 PDZD2 KHNYN IFT122 ALOX5 TLR6 GLYATL1B ZNF33A NATD1 MZB1
TTC24 TAF1C DBNL CLEC4C WDR81 LIMD1 PBX2 ARLN PRAP1 CNDP2 COL1A1 YPEL3 HCK ADORA2A WBP1L ARAP1 AFF3 GAREM1 ATG2A SPSB3 FCGR2A NCKAP1L STK4 PPP2R3B NEK9
BCL2L11 GOLGB1 PPIL2 SPRING1 STAT1 TSC2 TOP6BL RASGRP2 CCDC39 TNK2 HEMK1 CD24 ESPNL PPP1R16B LYST GJB6 OGA PDK2 PLA2G6 SH2D3C ID3 ZSWIM8 ABCA7 ZNF276 DNAH17
RALGPS1 KATNAL1 DYRK1B CHPF2 ADPRHL1 TMEM175 NICN1 AKAP8L ZER1 MYH11 SERTM2 MYL6 BCL11A PSMB8 GMFG MED11 SNX20 VAV2 PICALM IL2RG RSRP1 TRIM66 SCAMP5 SLC9A7 TFPI
TUBA4B HLA-DOB GGA1 GLYAT MARCHF1 GSTZ1 PRDM1 GON4L DHFR2 RBM5 NFATC4 CCS MLKL FASTK SLC44A2 MT1F TAGLN TNFRSF14 GOLGA3 PCDHGC3 HELZ2 BTG1 GNG11 ETNK1 PLGLB2
CLMN TUBB3 ARHGEF1 CNOT6L LLGL1 C1GALT1C1 ANAPC2 GPSM3 FCRL1 CYBB MS4A7 NADSYN1 MNDA SNED1 SPRYD4 DDX17 TRPV1 GTF2I CTSO ACAD10 L1CAM CCDC106 GZMH UBA7 BCAS3
TNS3 OSBPL10 CAPN1 DGCR2 TECPR1 PCNT RAB5B IRF9 DCLRE1C IL4R NSF TMT1A HRK ARMC5 CUEDC1 SLC15A2 ELMO3 EMB TTC16 MACROD2 ZNF383 CYTIP ZFYVE26 PDPR LY86
ATPAF2 FBXO15 PYCARD PLCB2 GPX8 HLA-DMB POLD4 H2AC6 KMO SYK PTPRJ C12orf57 ARHGAP45 SLC12A6 RIPK3 IRF8 P4HA2 WASHC4 ZNF33B ZNF585B ATF7IP2 CRTAC1 DNAJB2 CPVL PTCRA
MMAB AP1G2 OAS3 NHLRC3 TRIM6-TRIM34 ZNF512 XXYLT1 MICAL3 ZNF446 SEC14L1 TAGAP ELFN2 CD79B ZNF789 DGKA PHYKPL GSTM2 BBS12 RAP1GAP2 CLPTM1 SLC5A3 NUDT17 WDR88 ADD3 LRRC27
IFIT2 PRICKLE1 H3-7 ZNF225 LMBR1 ZNF550 E2F5 OSBPL11 FA2H SCARA5 VPS39 LPAR2 SEC24C TP53I11 TLR10 CLCN5 MYO9B SLC2A6 CARD8 PPM1N SLC49A3 GGA2 SNTA1 GMIP LBHD1
ZNF419 TMEM63A IFIT3 RGL2 NPC2 TRPM2 CPNE2 ANO9 PDLIM1 ACAP1 UBE2H HMG20A INPP5D CLEC18B ABCB9 CD8A BBS10 RAPGEF5 HTRA3 OASL DAPP1 CCDC69 DUSP5 PDE6C AACS
EXT1 ST6GALNAC4 KRCC1 MGAT5 MXD4 TCL1A ITCH CD164 CCR1 KIFC2 TMEM132A MAPRE2 RIPOR1 BANK1 NCF4 DMD CELSR1 RETREG3 SEMA4B SOX4 PDE4DIP HHEX PTPRQ CTDSP2 MRNIP
LRCOL1 PATZ1 CYTH2 IRF7 VNN2 CD81 PIGG UCP2 BSDC1 ARMCX3 MBNL2 FMO4 ADI1 STX7 NUAK2 USP6NL SPPL2B KIAA0040 AMN DNMBP FRRS1 SLC16A4 SYTL3 MAU2 DSCAML1
PIK3CG ARHGEF3 THNSL2 POU2F2 AKIRIN2 TLR4 CARD11 TP53INP1 DGLUCY RUBCNL ING4 CPNE5 MTHFR PACSIN1 TTC13 GLRA3 TMEM134 GRIPAP1 NAPRT CALCOCO1 ZNF480 KDM5D NLRP7 H2BC4 VSIR
MVP ZNF532 PCDHGA10 ATF6B IKBKB MAP3K12 LRRC56 ADAM19 CUL9 SPMIP1 INHBB SYNPO2 EPSTI1 SRP68 GOSR2 ZFTRAF1 RAB11A TMEM229B CUL4B SOX30 PDCD4 GNAT2 UGP2 WBP1 SEC31B
RASGEF1B H2BC5 VMAC LDB3 PAIP2 IQSEC1 NEIL1 OCA2 HMGCR RBL2 UGCG CDC42BPB SNX29 PHTF2 CARMIL3 FCRLB POU2AF1 ZNF211 PINK1 PTPN22 MAN2B2 ANTXR2 KCNH2 PLA2G2D AKNA
CYFIP2 NHLRC4 LRRN3 RUSF1 CD4 CHI3L2 YPEL5 PDE1B DDX60L SEC24D MIB2 PRKCB SLC25A35 PGGT1B SLC12A7 ZNF101 GAB3 CCDC97 NUMA1 OS9 CRYM KLHL24 ZBTB18 RRM2B WDFY4
NIPSNAP3B MUSK ZNF75D APOD USP18 APBB3 MATCAP1 RABEP2 ADCY7 FCHSD2 CTC1 FCMR RGS14 HDAC9 SLC39A11 SRPK3 CD37 MCL1 PHACTR1 FRAT1 BTK RIGI TBC1D10C CIMAP1A ARHGAP30
BLNK RHBDF2 GRN NCOA3 RHBDD1 CCDC191 OSBP2 SEMA4G ATOSA TXNIP FCRL3 ORAI3 MAGED1 KDM1B DERL3 RTN4IP1 MBD4 CREBRF ERN1 RECQL5 ANOS1 HSDL1 RASAL1 MAST4 CASP10
CXXC5 SH2B1 SYNE2 CYP4V2 ABTB1 KCTD17 SLC30A7 CCR5 UBQLNL MYO18A PITPNM2 PGBD2 HERC1 VPS37B DCN UTY ELOF1 SPCS3 ARPC4-TTLL3 PYM1 ZNF513 MCTP2 MAB21L1 MAP3K2 SASH3
FRK RNF123 PRDM15 EME2 SMG9 KAZALD1 KLRC4-KLRK1 PHF11 IFI35 XPNPEP2 TLR9 TTLL3 ZNF580 SNAP47 RBM6 PCED1B CKAP4 TOP3B MC1R PRKD2 OAS1 NUDT19 SMPD3 DOP1A ABHD15
BICD2 LTK LENG8 CBLN3 PEX6 ACAA1 MTMR1 PNRC1 REM2 SBF1 ISG20 MILR1 H2AC11 ADAM28 BMP2K ZBTB40 ST3GAL2 USP44 GPR18 KCTD7 ZKSCAN4 CLTCL1 PICK1 SLC6A16 SAMD9
NIBAN3 PLAC8 RNF175 FERMT3 ACOXL HMGCS1 SLC26A6 H2BC15 AOPEP PCDHGA6 TRIM38 ACCS STIM2 PEDS1 FOXL1 SIDT2 DMPK SZT2 ZNF385B ZNF75A IFNGR2 EPS15L1 IL10RA ATM CUL7
NEBL MINDY1 E2F2 CDH23 LAMA5 SRSF6 H3C7 WDR6 GAPT SSPN GALNT1 DNAH1 BBOX1 CTSD ZFP36 CLDN23 GMPPB CSF2RB SESN1 TBC1D9 TPRG1L MPZL1

Down-regulated or lower (768):
AATF, ABCB10, ABCC4, ABRAXAS2, ABTB2, ACSL1, ACSL3, ACTN1, ADCY8, AFDN, AGAP3, AGFG2, AGTPBP1, AHCYL1, AHR, AK2, AK4, AK6, AKT1, ALCAM, ALDH18A1, ALDH1L2, AMMECR1, ANK2, ANP32E,
ANPEP, ANXA2, AP3M2, APLP1, APMAP, ARHGAP11A, ARHGAP21, ARHGAP23, ARHGAP44, ARID3B, ARMCX2, ARPC2, ARPP19, ARRB2, AS3MT, ASMT, ASNS, ASPNAT, ASS1, ATAD2, ATF3, ATF4, ATF5, ATP1B1, ATXN2L,
AURKA, B4GALT2, BATF, BATF3, BAZ1A, BAZ1B, BCAT1, BCCIP, BCL2A1, BLM, BUB1, BUB1B, BUD31, C1orf174, C1orf198, C4orf46, C9orf40, CACNA1D, CADM1, CALM3, CAMSAP1, CAP1, CAPN2, CAPRIN1, CARM1,
CARS1, CASP7, CAV1, CBX1, CBX4, CCDC124, CCDC126, CCDC25, CCDC47, CCL22, CCL3, CCL3L1, CCNA2, CCNB2, CCNK, CCPG1, CCSAP, CCT5, CCZ1B, CD226, CD274, CD36, CD44, CD48, CD58,
CD63, CDC42BPA, CDC45, CDC7, CDK1, CDK2AP1, CDK6, CDKN3, CEBPG, CEP55, CFAP97, CFLAR, CHAC1, CHAF1B, CHCHD3, CHDH, CHEK1, CHEK2, CKAP2L, CKAP5, CKS1B, CMSS1, CNKSR2, COLGALT2, CORO2A,
CPOX, CRACD, CS, CSDE1, CSE1L, CSTB, CTTN, CYB5A, CYBRD1, DBF4, DCLRE1B, DCUN1D1, DCUN1D5, DDIT3, DDX24, DDX56, DEAF1, DENND3, DENND5A, DGKG, DGKI, DIAPH3, DIRAS1, DKC1, DLGAP5,
DNAJA2, DNAJA4, DNAJB5, DNAJC21, DNAJC5, DOC2B, DPYSL2, DRAM1, DTD1, DTL, DUSP15, DUSP16, DUSP2, DVL3, DYM, EBI3, ECPAS, EDEM1, EGR1, EGR2, EHD4, EIF2S1, EIF2S2, EIF2S3, EIF3C,
EIF3J, EIF4E3, EIF4EBP1, EIF5, ELOVL5, EMILIN2, ENPP1, ENPP4, ENTPD6, EPHB1, EPOP, EPRS1, EPS8, ERCC6L, ERCC6L2, ERLIN2, ERO1A, ERRFI1, ESCO2, ESF1, ESRP1, ESYT2, ETF1, ETS2, ETV5,
EXO1, EXOSC9, EZH2, F5, FAIM, FAM107B, FAM161A, FAM20B, FAM241A, FANCD2, FANCE, FANCI, FARP1, FARSB, FBXO45, FEM1B, FEM1C, FERMT2, FGF13, FGFR1, FLNB, FMNL2, FNBP1L, FOXK2, FOXM1,
FOXRED2, FRG1, FRMPD1, FTH1, FYN, GARS1, GART, GATAD2A, GATM, GDF7, GFM1, GFPT1, GGCT, GHITM, GINS2, GJA1, GLI2, GMNN, GMPS, GNG2, GNPNAT1, GOLM1, GPAT3, GPRC5B, GPT2,
GRAMD1B, GRID1, GRK3, GRPEL2, GSPT1, GSTA4, GSTM1, GTPBP4, GYPC, H1-10, HABP4, HADHA, HASPIN, HAUS6, HAX1, HDAC2, HDAC3, HDGFL3, HEG1, HELLS, HERPUD1, HHLA2, HIC1, HJURP, HMMR,
HNRNPA2B1, HNRNPAB, HNRNPC, HNRNPD, HNRNPH3, HNRNPM, HNRNPR, HOMER1, HOMER2, HOXD10, HPRT1, HSP90AA1, HSP90AB1, HSPA4L, HSPA9, HSPD1, HSPH1, HTATIP2, HTATSF1, IARS1, IARS2, ICMT, ID2, IDS, IER3,
IFRD1, IFT25, IGSF3, IL10, IL12B, IL32, IL4I1, IL6, ILF2, IMMT, IMPDH2, INHBC, INHBE, INTS13, IPO11, IPO7, IPO9, ITGA1, ITGB2, KBTBD11, KCNMB4, KCTD12, KDM4A, KDM6B, KHSRP,
KIAA1549L, KIF13A, KIF1C, KIF21B, KIF23, KIF26B, KIF2C, KIF5A, KLF3, KLF5, KLF6, KLHL23, KLHL6, KMT5A, KNOP1, KPNA4, KPNB1, KRR1, KSR1, KTN1, L1TD1, LAIR2, LARP1B, LARP4B, LDHA,
LDLRAD3, LGALS3, LILRA1, LIMA1, LIMS1, LMNB1, LMO2, LONP1, LONRF1, LOXL3, LPIN2, LRIG1, LRPPRC, LRRC3, LRRC8C, LSM2, LTA, LY75-CD302, LYN, LYRM1, LZTS1, MACROH2A1, MAFG, MAGOHB, MAK16,
MAP3K14, MAP3K21, MAP3K4, MAP3K9, MAP4, MAP4K4, MAP4K5, MAP6, MAP7D3, MAPK3, MAPK6, MARS1, MASTL, MAT2A, MATR3, MBIP, MCM10, MCM6, MDFIC, MED12, MELK, MEX3A, MFAP1, MFSD6, MICU1,
MIER1, MOCOS, MPHOSPH6, MPP2, MPP7, MRC2, MRPL3, MRPL37, MSL3, MTHFD1, MTHFD1L, MTHFD2, MYH10, MYO1E, MYO1G, MYO7A, MYOZ3, NAA20, NAA25, NAA35, NAB1, NAE1, NAMPT, NARS1, NASP,
NCAPG2, NCAPH, NCF2, NCOR2, NCS1, NDC1, NDC80, NDUFAF2, NEDD1, NFE2L1, NFE2L2, NFKB1, NFKB2, NFKBIA, NGRN, NIBAN1, NIBAN2, NIN, NLN, NOC3L, NOLC1, NONO, NPR2, NRDC, NRROS,
NSD2, NT5C1A, NUCKS1, NUP155, NUP35, NUP50, NUP58, NUSAP1, OLA1, OXCT1, OXSR1, PA2G4, PAICS, PAK1IP1, PALLD, PALS2, PAX9, PAXIP1, PCBD1, PCDHB11, PCK2, PDAP1, PDHA1, PDPK1, PEX2,
PFDN2, PFN2, PGM1, PHACTR2, PHF19, PHGDH, PHKA1, PIEZO1, PIGR, PIP5K1A, PIR, PKM, PKN1, PLAA, PLAGL1, PLAGL2, PLEK, PLEKHA7, PLIN2, PLK1, PLK4, PNMA6A, POLA1, POLD3, POLE2,
POLR1E, POLR3G, PPFIA1, PPID, PPIH, PPM1G, PPM1H, PPM1M, PPP1R26, PPP4R4, PPTC7, PRC1, PRELID3B, PRKAR2A, PRKCD, PRNP, PROSER1, PRPS2, PRXL2C, PSAT1, PSMD1, PSMD11, PSTPIP2, PTGER2, PTP4A2,
PTP4A3, PTPN11, PTPN7, PTPRF, PUS7, PYCR1, PYGB, PYGL, PYGO1, RAB11FIP5, RAB27A, RAB31, RAB39B, RAB3GAP1, RAB3IP, RAB7A, RABEP1, RABGAP1L, RACGAP1, RAD23B, RAD51, RAD51C, RAI1, RAI14, RALA,
RALB, RANBP1, RAP1B, RASL10B, RASSF8, RBBP8, RBM17, RBM28, RBMX, RCN1, REPS1, REXO5, RFX2, RGS18, RGS2, RHNO1, RIOX2, RNASEH2A, RNF138, RNF157, RNF183, RNF187, RORA, RP9, RPAP3,
RPF1, RPL7L1, RPS10-NUDT3, RRM1, RRP1B, RTN4, RTTN, RUMY1, RUMY2, RUMY3, RUMY4, SARS1, SASS6, SBDS, SBNO2, SDHB, SEC62, SELL, SEMA7A, SENP2, SEPTIN11, SEPTIN3, SERBP1, SERPINB6, SERPINE2,
SESN2, SF3A3, SFPQ, SGK1, SGPP2, SH2D2A, SH3BP2, SH3PXD2B, SHLD2, SHMT2, SIAH2, SIPA1L1, SKA1, SLC12A8, SLC16A6, SLC16A9, SLC19A1, SLC19A2, SLC1A5, SLC25A13, SLC25A15, SLC25A21, SLC29A1, SLC31A1, SLC38A1,
SLC39A1, SLC39A14, SLC39A6, SLC39A8, SLC43A3, SLC6A9, SLTM, SMARCA2, SMARCA5, SMC3, SNRPC, SNRPD2, SNRPF, SNX18, SNX25, SNX9, SOAT1, SOCS4, SOD1, SOX5, SPC25, SPIC, SPIRE1, SRC, SRF,
SRGAP2C, SRGN, SRI, SRPK1, SSB, SSRP1, ST13, STAT3, STAT5A, STEAP3, STIP1, STK24, STK39, STOM, STXBP1, SUB1, SUMO2, SUPT16H, SUZ12, SYNCRIP, SYT12, TAC4, TACC1, TAF9B, TARS1,
TBC1D31, TBL1X, TCEAL6, TCF12, TCF19, TCP1, TDP1, TEAD4, TENT4A, TENT4B, TFRC, TGFBR3, TGM2, THAP12, THRA, THRB, TIMM44, TLCD4, TM6SF1, TMED7-TICAM2, TMEM106C, TMEM109, TMEM123, TMPO, TNF,
TNFAIP3, TNIP3, TNPO3, TOMM5, TONSL, TOPBP1, TOX, TOX2, TOX4, TP53BP2, TPGS2, TPM2, TPM4, TPRG1, TPX2, TRAF1, TRIB3, TRPM6, TSEN15, TTC38, TTC39B, TTC7B, TTLL7, TUB, TUBA1C,
TUBB, TUBB2B, TUBB4A, TXLNG, TXNL1, U2SURP, UBA2, UCHL5, UCK2, USP12, USP39, VAT1, VDAC1, VEGFA, VEZT, VLDLR, VSIG2, VSNL1, WARS1, WBP11, WBP4, WDHD1, WDR12, WDR76, WDR91,
XPO5, XPOT, XRCC2, XRCC6, YARS1, YBX1, YBX3, YWHAE, ZBTB32, ZBTB43, ZC3H12A, ZC3H14, ZCCHC8, ZFR, ZMIZ1, ZNF146, ZNF664, ZYX
